Gene list: Canagliflozin_NCI-H2347
Species: Homo sapiens
Database: Harmonizome dataset Tahoe Therapeutics Tahoe 100M Perturbation Atlas
Description: Canagliflozin perturbation in NCI-H2347 cell line (Tahoe Therapeutics)
Set type: drug perturbation
Association: gene-drug perturbation associations by differential expression of gene following drug perturbation
Measurement: gene expression by RNA-seq

Increased expression (100):
- PABPC1 (poly(A) binding protein cytoplasmic 1)
- FNDC3B (fibronectin type III domain containing 3B)
- IGFBP3 (insulin like growth factor binding protein 3)
- MYH9 (myosin heavy chain 9)
- MYO6 (myosin VI)
- LPP (LIM domain containing preferred translocation partner in lipoma)
- SAMD4A (sterile alpha motif domain containing 4A)
- EXT1 (exostosin glycosyltransferase 1)
- GRB10 (growth factor receptor bound protein 10)
- MSN (moesin)
- HSP90AA1 (heat shock protein 90 alpha family class A member 1)
- ZSWIM6 (zinc finger SWIM-type containing 6)
- RCOR1 (REST corepressor 1)
- AKAP13 (A-kinase anchoring protein 13)
- ITGA2 (integrin subunit alpha 2)
- ERBIN (erbb2 interacting protein)
- PTK2 (protein tyrosine kinase 2)
- EIF4G2 (eukaryotic translation initiation factor 4 gamma 2)
- LIMCH1 (LIM and calponin homology domains 1)
- TRIO (trio Rho guanine nucleotide exchange factor)
- PRRC2C (proline rich coiled-coil 2C)
- LDHA (lactate dehydrogenase A)
- UBC (ubiquitin C)
- P4HA1 (prolyl 4-hydroxylase subunit alpha 1)
- UBE2H (ubiquitin conjugating enzyme E2 H)
- GOLGA4 (golgin A4)
- DTNA (dystrobrevin alpha)
- GBE1 (1,4-alpha-glucan branching enzyme 1)
- POTEF (POTE ankyrin domain family member F)
- FBXO32 (F-box protein 32)
- SETD5 (SET domain containing 5)
- ITCH (itchy E3 ubiquitin protein ligase)
- GPRC5A (G protein-coupled receptor class C group 5 member A)
- HSP90AB1 (heat shock protein 90 alpha family class B member 1)
- TMF1 (TATA element modulatory factor 1)
- PDLIM5 (PDZ and LIM domain 5)
- APLP2 (amyloid beta precursor like protein 2)
- TTC3 (tetratricopeptide repeat domain 3)
- GOLGB1 (golgin B1)
- BBX (BBX high mobility group box domain containing)
- MCL1 (MCL1 apoptosis regulator, BCL2 family member)
- RAI14 (retinoic acid induced 14)
- CD109 (CD109 molecule)
- VEGFA (vascular endothelial growth factor A)
- MICAL3 (microtubule associated monooxygenase, calponin and LIM domain containing 3)
- SMURF1 (SMAD specific E3 ubiquitin protein ligase 1)
- COPA (coat protein complex I subunit alpha)
- HNRNPA1 (heterogeneous nuclear ribonucleoprotein A1)
- FAM13A (family with sequence similarity 13 member A)
- KMT2C (lysine methyltransferase 2C)
- SEC23A (SEC23 homolog A, COPII component)
- NDRG1 (N-myc downstream regulated 1)
- SEC31A (SEC31 homolog A, COPII component)
- ARIH1 (ariadne RBR E3 ubiquitin protein ligase 1)
- CTBP2 (C-terminal binding protein 2)
- HNRNPC (heterogeneous nuclear ribonucleoprotein C)
- P4HB (prolyl 4-hydroxylase subunit beta)
- AKAP9 (A-kinase anchoring protein 9)
- OCLN (occludin)
- SRP54 (signal recognition particle 54)
- EFNA5 (ephrin A5)
- MYO1E (myosin IE)
- KDM2A (lysine demethylase 2A)
- VMP1 (vacuole membrane protein 1)
- TIMP2 (TIMP metallopeptidase inhibitor 2)
- AFF1 (ALF transcription elongation factor 1)
- WASF2 (WASP family member 2)
- HSP90B1 (heat shock protein 90 beta family member 1)
- TMEM165 (transmembrane protein 165)
- MARK3 (microtubule affinity regulating kinase 3)
- ABTB2 (ankyrin repeat and BTB domain containing 2)
- KTN1 (kinectin 1)
- NAV2 (neuron navigator 2)
- MACF1 (microtubule actin crosslinking factor 1)
- FHIP1A (FHF complex subunit HOOK interacting protein 1A)
- ARHGAP20 (Rho GTPase activating protein 20)
- MBNL1 (muscleblind like splicing regulator 1)
- DSPP (dentin sialophosphoprotein)
- AGAP1 (ArfGAP with GTPase domain, ankyrin repeat and PH domain 1)
- BAZ1A (bromodomain adjacent to zinc finger domain 1A)
- ANKRD17 (ankyrin repeat domain 17)
- FNBP4 (formin binding protein 4)
- MCU (mitochondrial calcium uniporter)
- GPBP1 (GC-rich promoter binding protein 1)
- RALGPS2 (Ral GEF with PH domain and SH3 binding motif 2)
- FNIP1 (folliculin interacting protein 1)
- PPARD (peroxisome proliferator activated receptor delta)
- EEF1A1 (eukaryotic translation elongation factor 1 alpha 1)
- ELL2 (elongation factor for RNA polymerase II 2)
- FLNB (filamin B)
- SCFD1 (sec1 family domain containing 1)
- ARHGEF3 (Rho guanine nucleotide exchange factor 3)
- NPM1 (nucleophosmin 1)
- HUWE1 (HECT, UBA and WWE domain containing E3 ubiquitin protein ligase 1)
- RABGEF1 (RAB guanine nucleotide exchange factor 1)
- VCL (vinculin)
- TSC22D2 (TSC22 domain family member 2)
- ESRP1 (epithelial splicing regulatory protein 1)
- PICALM (phosphatidylinositol binding clathrin assembly protein)
- UBA6 (ubiquitin like modifier activating enzyme 6)

Decreased expression (100):
- HSPA5 (heat shock protein family A (Hsp70) member 5)
- TMSB10 (thymosin beta 10)
- FTL (ferritin light chain)
- GAPDH (glyceraldehyde-3-phosphate dehydrogenase)
- TPT1 (tumor protein, translationally-controlled 1)
- RPL35A (ribosomal protein L35a)
- FN1 (fibronectin 1)
- RPLP1 (ribosomal protein lateral stalk subunit P1)
- RPL34 (ribosomal protein L34)
- TM4SF1 (transmembrane 4 L six family member 1)
- SDC4 (syndecan 4)
- NAMPT (nicotinamide phosphoribosyltransferase)
- RAD21 (RAD21 cohesin complex component)
- RPL12 (ribosomal protein L12)
- RPS19 (ribosomal protein S19)
- RPL8 (ribosomal protein L8)
- RPLP2 (ribosomal protein lateral stalk subunit P2)
- RPL32 (ribosomal protein L32)
- RPL4 (ribosomal protein L4)
- MT2A (metallothionein 2A)
- S100A6 (S100 calcium binding protein A6)
- S100A10 (S100 calcium binding protein A10)
- PTMA (prothymosin alpha)
- SLC38A1 (solute carrier family 38 member 1)
- MATR3 (matrin 3)
- HIF1A (hypoxia inducible factor 1 subunit alpha)
- ERO1A (endoplasmic reticulum oxidoreductase 1 alpha)
- MAL2 (mal, T cell differentiation protein 2)
- FTH1 (ferritin heavy chain 1)
- GNAS (GNAS complex locus)
- ARL6IP1 (ARL6 interacting reticulophagy regulator 1)
- RPS24 (ribosomal protein S24)
- RPL38 (ribosomal protein L38)
- DCBLD2 (discoidin, CUB and LCCL domain containing 2)
- PJA2 (praja ring finger ubiquitin ligase 2)
- FAM162A (family with sequence similarity 162 member A)
- RPS29 (ribosomal protein S29)
- RPS27 (ribosomal protein S27)
- SCD (stearoyl-CoA desaturase)
- CALM2 (calmodulin 2)
- RACK1 (receptor for activated C kinase 1)
- KLF6 (KLF transcription factor 6)
- LMO7 (LIM domain 7)
- RPL35 (ribosomal protein L35)
- RPS3 (ribosomal protein S3)
- RPS27A (ribosomal protein S27a)
- RPL36 (ribosomal protein L36)
- RPL19 (ribosomal protein L19)
- IFITM3 (interferon induced transmembrane protein 3)
- LOC112694756 (uncharaterized LOC112694756)
- MARCHF6 (membrane associated ring-CH-type finger 6)
- RPL31 (ribosomal protein L31)
- RPS23 (ribosomal protein S23)
- IER3 (immediate early response 3)
- YBX1 (Y-box binding protein 1)
- RPS6 (ribosomal protein S6)
- CD55 (CD55 molecule (Cromer blood group))
- ATP1B1 (ATPase Na+/K+ transporting subunit beta 1)
- RPS21 (ribosomal protein S21)
- RPLP0 (ribosomal protein lateral stalk subunit P0)
- RPS11 (ribosomal protein S11)
- IFITM1 (interferon induced transmembrane protein 1)
- NPC2 (NPC intracellular cholesterol transporter 2)
- RPL6 (ribosomal protein L6)
- ARF1 (ARF GTPase 1)
- MYL12A (myosin light chain 12A)
- GARS1 (glycyl-tRNA synthetase 1)
- BHLHE40 (basic helix-loop-helix family member e40)
- EREG (epiregulin)
- RHOBTB3 (Rho related BTB domain containing 3)
- NFKBIZ (NFKB inhibitor zeta)
- RPL37A (ribosomal protein L37a)
- COXFA4L3 (cytochrome c oxidase associated subunit FA4L3)
- ISG15 (ISG15 ubiquitin like modifier)
- OAZ1 (ornithine decarboxylase antizyme 1)
- HMGA1 (high mobility group AT-hook 1)
- RPS8 (ribosomal protein S8)
- HMGB1 (high mobility group box 1)
- ICAM1 (intercellular adhesion molecule 1)
- EEF1D (eukaryotic translation elongation factor 1 delta)
- SREK1IP1 (SREK1 interacting protein 1)
- S100A9 (S100 calcium binding protein A9)
- RAB1B (RAB1B, member RAS oncogene family)
- PTP4A2 (protein tyrosine phosphatase 4A2)
- RPL23 (ribosomal protein L23)
- SYT1 (synaptotagmin 1)
- RPS4X (ribosomal protein S4 X-linked)
- RPL36AL (ribosomal protein L36a like)
- TUBB (tubulin beta class I)
- LGALS1 (galectin 1)
- YBX3 (Y-box binding protein 3)
- EHF (ETS homologous factor)
- RPS5 (ribosomal protein S5)
- ACTG1 (actin gamma 1)
- TUBB4B (tubulin beta 4B class IVb)
- RPL11 (ribosomal protein L11)
- MYL12B (myosin light chain 12B)
- MUC20 (mucin 20, cell surface associated)
- RPS13 (ribosomal protein S13)
- NME2 (NME/NM23 nucleoside diphosphate kinase 2)
